# BRD-K67439147_-666_HEPG2_6.0_h_10.0_um

Organism: Homo sapiens
Source: Harmonizome dataset LINCS L1000 CMAP Signatures of Differentially Expressed Genes for Small Molecules
Set type: small molecule perturbation
Association: gene-small molecule associations by differential expression of gene following small molecule perturbation
Measurement: gene expression by L1000 assay

Increased expression (64):
ATF5, KIF20A, LOXL1, PSAP, SOD2, GALNT6, NNMT, IFI30, VDR, CHST2, BASP1, MAP7, RAD51C, HSPA1A, CD163, SLC7A7, ADA2, TBC1D9, SLC2A5, HLA-DQA1, FUCA1, ALOX5, ADIRF, LMO3, CD14,
TPD52L1, CD55, AMIGO2, ATMIN, FAS, FBP1, EIF5A, SLC1A1, AKR1C3, CDKN1A, DRAM1, LY75, TAP1, TXNIP, SPON1, DDB2, LDOC1, ARHGAP29, SAMSN1, CLU, MS4A4A, BHLHE41, RBKS, VCAN, CXCL9,
1060P11.3, PPP1R3C, HBB, CA12, CYBB, CD52, BTG2, GBP2, S100A12, SLC39A8, FPR1, SESN1, FTH1, AKAP8L

Decreased expression (32):
TSPAN8, TAC1, FASN, AKR1B10, CXCL8, CDH2, IGFBP7, BEX1, ABR, SRC, TFPI2, GRIA2, RGS1, NR2F2, SORBS1, GATM, SLC7A11, LAMP5, HOMER2, AXIN1, MEIS2, IFIT1, KRT13, SYBU, SETBP1,
MX1, SPRY2, ALDH1A3, USP6NL, IFI44L, KCTD5, MTA1
